Organism: Homo sapiens
Source: CM4AI KOLF21J CRISPRi Gene Perturbation Atlas, Harmonizome

Up-regulated genes (253):
DDX53, CD22, CD96, GPR26, GSTM5, PEX5, MIOX, CA1, PHAX, NUBP2, PPP1R35, PLCXD3, PLEK2, XIRP2, LRRC74A, MRGPRE, MRPL47, F5, STING1, GOLGA6B, OR2A5, GBP3, CASP7, CORO6, SLC39A12,
ETV1, HAUS7, SLC16A2, GPR78, MAG, CCNG1, SLC23A1, SMG1, TSEN15, ABO, ELANE, ACTL8, PLA2G12B, CYSRT1, OVOL1, PF4V1, SDR16C5, IMPG2, C5orf46, RGS11, DKK2, RSAD2, MAMLD1, HSPA1L, BEX1,
NPFF, MAGEA12, NDN, LAPTM5, SP100, CDKN2B, CELF6, ZNF683, YEATS4, ATOH8, ALLC, FGR, ITGAE, RAB6C, GCKR, DUSP9, ALAS2, GRIN2C, OPTC, RSL24D1, CHRFAM7A, YIPF5, CD68, PLB1, OR7C1,
COX8C, IL21R, TNFRSF4, TMEM17, PRND, CD86, SPDYE2B, ZBTB22, TNFSF9, C2orf78, ITGA8, PTGER2, MXRA5, LRRC3, ZNF514, GPR50, GDF15, E2F5, BRICD5, IL33, CD226, IRF5, GPD1, ANKRD44, MYBPHL,
SULT2A1, H2AC8, NRN1, RYBP, PLEKHA1, MYO7A, HES7, INHBC, CPB2, PTGDR, PRSS21, ZNF791, C3orf22, SLC10A6, NDUFB5, GHRH, TTLL10, TMPPE, RHCG, APOBEC1, HIGD1C, CABCOCO1, ARMCX5-GPRASP2, ALOX15, CYP20A1,
LCAT, OTOP2, MLC1, PAPSS1, TRIM72, DYSF, HYOU1, CSNK2A3, ADH5, LRRC25, CELA3B, DEGS2, LVRN, TMEM184A, RTN4RL1, PTGER4, RGCC, KLK6, S100B, OAS2, WNT11, NGB, RGS21, MLLT11, ZNF415,
LTF, MZB1, SSTR1, THSD1, PAFAH2, DUSP29, CLEC4D, ADAM29, NPIPB9, MMP20, PERM1, ZNF852, TMEM45B, CXCL13, FXYD3, KLHL10, ZNF541, KCNS1, C13orf46, PIK3R6, KCNK7, ITGB3, RNF103, RADIL, LYNX1,
CD5L, TM4SF1, SAA4, ASCL3, NMNAT2, LRRC55, ARHGAP12, PLA2G2C, HORMAD2, CCDC78, PKIA, SSB, NTN5, USP50, FABP1, SPOCK2, GARIN1A, ELFN2, BTK, CAPN11, HEATR9, C4orf50, B3GNT6, COL9A2, DSG3,
NACA2, LMAN2, FOXN4, ZC3H11B, ZIC5, NRSN1, SLC7A4, SLC6A17, PDE6C, SKOR2, TGM2, STKLD1, SBK3, AADACL3, DSG2, NAB1, TPSD1, SLC6A2, LILRB5, KCNH4, SIGLEC15, CCDC86, ZNF593OS, ZNF132, PHACTR3,
C11orf87, TRIM50, THPO, DBH, GDNF, ZNF534, RUNX3, PIK3C2G, BDKRB1, PRR20G, RASGRF1, TEX52, EDN3, MEPE, BRF2, RSPO3, G6PC1, RAB34, NUTM2F, ZNF592, GPR37L1, ESR1, TTPA, MLANA, AKR7A3,
SPHKAP, FAM107A, DNAAF1

Silenced gene: HENMT1
